Gene list: CPC004 HA1E 24H-rosuvastatin calcium-10.0
Species: Homo sapiens
Database: Enrichr library LINCS L1000 Chem Pert
Set type: genes differentially expressed after treatment with a drug or compound
Resource: https://clue.io/

Up-regulated or higher (101):
- ATP6V0E1 (ATPase H+ transporting V0 subunit e1)
- AKAP13 (A-kinase anchoring protein 13)
- CRY2 (cryptochrome circadian regulator 2)
- CHIC2 (cysteine rich hydrophobic domain 2)
- IPPK (inositol-pentakisphosphate 2-kinase)
- VIPAS39 (VPS33B interacting protein, apical-basolateral polarity regulator, spe-39 homolog)
- ZNHIT3 (zinc finger HIT-type containing 3)
- ANAPC5 (anaphase promoting complex subunit 5)
- INPP5D (inositol polyphosphate-5-phosphatase D)
- CTF1 (cardiotrophin 1)
- EPS8 (EGFR pathway substrate 8, signaling adaptor)
- KLHL27 (kelch like family member 27)
- CGREF1 (cell growth regulator with EF-hand domain 1)
- IGHM (immunoglobulin heavy constant mu)
- EHD2 (EH domain containing 2)
- TRIM13 (tripartite motif containing 13)
- EID1 (EP300 interacting inhibitor of differentiation 1)
- STK10 (serine/threonine kinase 10)
- ZNHIT6 (zinc finger HIT-type containing 6)
- GSTZ1 (glutathione S-transferase zeta 1)
- FZD9 (frizzled class receptor 9)
- ZNF783 (zinc finger protein 783)
- MACIR (macrophage immunometabolism regulator)
- CD81 (CD81 molecule)
- ADIPOR2 (adiponectin receptor 2)
- ITGB3 (integrin subunit beta 3)
- UTRN (utrophin)
- AFF1 (ALF transcription elongation factor 1)
- ST3GAL6 (ST3 beta-galactoside alpha-2,3-sialyltransferase 6)
- APOE (apolipoprotein E)
- ZNF79 (zinc finger protein 79)
- ARID1A (AT-rich interaction domain 1A)
- ZSWIM1 (zinc finger SWIM-type containing 1)
- ZNHIT2 (zinc finger HIT-type containing 2)
- ASGR2 (asialoglycoprotein receptor 2)
- ATF4 (activating transcription factor 4)
- NR1H2 (nuclear receptor subfamily 1 group H member 2)
- GNB1 (G protein subunit beta 1)
- IMPG1 (interphotoreceptor matrix proteoglycan 1)
- GPER1 (G protein-coupled estrogen receptor 1)
- EPHA3 (EPH receptor A3)
- DPT (dermatopontin)
- ETAA1 (ETAA1 activator of ATR kinase)
- UBR5 (ubiquitin protein ligase E3 component n-recognin 5)
- NPAS1 (neuronal PAS domain protein 1)
- HFE (homeostatic iron regulator)
- COX7A2 (cytochrome c oxidase subunit 7A2)
- ZWILCH (zwilch kinetochore protein)
- EIF3A (eukaryotic translation initiation factor 3 subunit A)
- L1CAM (L1 cell adhesion molecule)
- COMMD4 (COMM domain containing 4)
- PMPCA (peptidase, mitochondrial processing subunit alpha)
- CBLL1 (Cbl proto-oncogene like 1)
- ZXDB (zinc finger X-linked duplicated B)
- CDV3 (CDV3 homolog)
- CRB1 (crumbs cell polarity complex component 1)
- PLA2G2E (phospholipase A2 group IIE)
- RBCK1 (RANBP2-type and C3HC4-type zinc finger containing 1)
- COX11 (cytochrome c oxidase copper chaperone COX11)
- FBXW10B (F-box and WD repeat domain containing 10B)
- PRNP (prion protein (Kanno blood group))
- IDH3A (isocitrate dehydrogenase (NAD(+)) 3 catalytic subunit alpha)
- PMP22 (peripheral myelin protein 22)
- NUCB2 (nucleobindin 2)
- ALOX5AP (arachidonate 5-lipoxygenase activating protein)
- PNLIPRP2 (pancreatic lipase related protein 2 (gene/pseudogene))
- CROCCP3 (CROCC pseudogene 3)
- CCL19 (C-C motif chemokine ligand 19)
- HSPA13 (heat shock protein family A (Hsp70) member 13)
- ZWINT (ZW10 interacting kinetochore protein)
- EMP1 (epithelial membrane protein 1)
- DENR (density regulated re-initiation and release factor)
- AMFR (autocrine motility factor receptor)
- DCAF6 (DDB1 and CUL4 associated factor 6)
- NR3C1 (nuclear receptor subfamily 3 group C member 1)
- OXSM (3-oxoacyl-ACP synthase, mitochondrial)
- ADD3 (adducin 3)
- C2CD5 (C2 calcium dependent domain containing 5)
- ADAP1 (ArfGAP with dual PH domains 1)
- CETN3 (centrin 3)
- FBXO9 (F-box protein 9)
- BAIAP3 (BAI1 associated protein 3)
- NR2F6 (nuclear receptor subfamily 2 group F member 6)
- ALDH3A1 (aldehyde dehydrogenase 3 family member A1)
- CCNA2 (cyclin A2)
- ZNF492 (zinc finger protein 492)
- ENTREP3 (endosomal transmembrane epsin interactor 3)
- P2RY14 (purinergic receptor P2Y14)
- XK (X-linked Kx blood group antigen, Kell and VPS13A binding protein)
- HUS1 (HUS1 checkpoint clamp component)
- ESM1 (endothelial cell specific molecule 1)
- ANKRD12 (ankyrin repeat domain 12)
- CYP3A43 (cytochrome P450 family 3 subfamily A member 43)
- FERMT2 (FERM domain containing kindlin 2)
- AKT3 (AKT serine/threonine kinase 3)
- HSD17B11 (hydroxysteroid 17-beta dehydrogenase 11)
- GYS1 (glycogen synthase 1)
- CTSE (cathepsin E)
- CENPN (centromere protein N)
- ADH5 (alcohol dehydrogenase 5 (class III), chi polypeptide)
- P2RY2 (purinergic receptor P2Y2)

Down-regulated or lower (102):
- ABHD2 (abhydrolase domain containing 2, acylglycerol lipase)
- ACAT2 (acetyl-CoA acetyltransferase 2)
- AKT1 (AKT serine/threonine kinase 1)
- ALOX5 (arachidonate 5-lipoxygenase)
- ANXA11 (annexin A11)
- APC2 (APC regulator of Wnt signaling pathway 2)
- AQP1 (aquaporin 1 (Colton blood group))
- ARF1 (ARF GTPase 1)
- ARHGAP28 (Rho GTPase activating protein 28)
- ARHGEF2 (Rho/Rac guanine nucleotide exchange factor 2)
- ARID5B (AT-rich interaction domain 5B)
- ARMC9 (armadillo repeat containing 9)
- ARNT (aryl hydrocarbon receptor nuclear translocator)
- ASAP2 (ArfGAP with SH3 domain, ankyrin repeat and PH domain 2)
- ASPH (aspartate beta-hydroxylase)
- ATF7IP (activating transcription factor 7 interacting protein)
- ATP2B2 (ATPase plasma membrane Ca2+ transporting 2)
- ATP5MJ (ATP synthase membrane subunit j)
- B4GALT7 (beta-1,4-galactosyltransferase 7)
- BAP1 (BRCA1 associated deubiquitinase 1)
- BCLAF1 (BCL2 associated transcription factor 1)
- BEX4 (brain expressed X-linked 4)
- BGN (biglycan)
- BTD (biotinidase)
- BTN2A2 (butyrophilin subfamily 2 member A2)
- BZW1 (basic leucine zipper and W2 domains 1)
- C11orf71 (chromosome 11 open reading frame 71)
- CA12 (carbonic anhydrase 12)
- CACYBP (calcyclin binding protein)
- CARMIL1 (capping protein regulator and myosin 1 linker 1)
- CBFA2T2 (CBFA2/RUNX1 partner transcriptional co-repressor 2)
- CCDC59 (coiled-coil domain containing 59)
- CCND2 (cyclin D2)
- CCND3 (cyclin D3)
- CCNF (cyclin F)
- CCR1 (C-C motif chemokine receptor 1)
- CDC42EP2 (CDC42 effector protein 2)
- CDC73 (cell division cycle 73)
- CDKN2D (cyclin dependent kinase inhibitor 2D)
- CETN2 (centrin 2)
- CFLAR (CASP8 and FADD like apoptosis regulator)
- CHD7 (chromodomain helicase DNA binding protein 7)
- CHD8 (chromodomain helicase DNA binding protein 8)
- CHST3 (carbohydrate sulfotransferase 3)
- CILP (cartilage intermediate layer protein)
- CLDN7 (claudin 7)
- COBLL1 (cordon-bleu WH2 repeat protein like 1)
- CORIN (corin, serine peptidase)
- CST8 (cystatin 8)
- CYLD (CYLD lysine 63 deubiquitinase)
- DCUN1D4 (defective in cullin neddylation 1 domain containing 4)
- DHRS7 (dehydrogenase/reductase 7)
- DPP6 (dipeptidyl peptidase like 6)
- DR1 (down-regulator of transcription 1)
- DRAM1 (DNA damage regulated autophagy modulator 1)
- DTNA (dystrobrevin alpha)
- EIF2S2 (eukaryotic translation initiation factor 2 subunit beta)
- EML3 (EMAP like 3)
- ESRRA (estrogen related receptor alpha)
- ETV3 (ETS variant transcription factor 3)
- FBXO9 (F-box protein 9)
- FNBP1 (formin binding protein 1)
- GFRA2 (GDNF family receptor alpha 2)
- GM2A (ganglioside GM2 activator)
- GOLGA1 (golgin A1)
- GRM2 (glutamate metabotropic receptor 2)
- GRN (granulin precursor)
- GYG2 (glycogenin 2)
- HAVCR1 (hepatitis A virus cellular receptor 1)
- HFE (homeostatic iron regulator)
- HLA-B (major histocompatibility complex, class I, B)
- HLA-DMA (major histocompatibility complex, class II, DM alpha)
- HMGCS1 (3-hydroxy-3-methylglutaryl-CoA synthase 1)
- HPX (hemopexin)
- ICAM1 (intercellular adhesion molecule 1)
- IGFBP1 (insulin like growth factor binding protein 1)
- IGFBP2 (insulin like growth factor binding protein 2)
- IKBKE (inhibitor of nuclear factor kappa B kinase subunit epsilon)
- KCTD5 (potassium channel tetramerization domain containing 5)
- KLF3-AS1 (KLF3 antisense RNA 1)
- KLHL21 (kelch like family member 21)
- LDAH (lipid droplet associated hydrolase)
- LOC220594
- MCUR1 (mitochondrial calcium uniporter regulator 1)
- NAXD (NAD(P)HX dehydratase)
- NFATC4 (nuclear factor of activated T cells 4)
- NIPSNAP1 (nipsnap homolog 1)
- PDIA6 (protein disulfide isomerase family A member 6)
- PIGB (phosphatidylinositol glycan anchor biosynthesis class B)
- POP4 (POP4 ribonuclease P/MRP subunit)
- PRCP (prolylcarboxypeptidase)
- PTPN1 (protein tyrosine phosphatase non-receptor type 1)
- REX1BD (required for excision 1-B domain containing)
- RGS2 (regulator of G protein signaling 2)
- SLC5A6 (solute carrier family 5 member 6)
- SSBP2 (single stranded DNA binding protein 2)
- TGFB1 (transforming growth factor beta 1)
- TNIP1 (TNFAIP3 interacting protein 1)
- TSKU (tsukushi, small leucine rich proteoglycan)
- UBE3B (ubiquitin protein ligase E3B)
- UGCG (UDP-glucose ceramide glucosyltransferase)
- URI1 (URI1 prefoldin like chaperone)
